Organism: Homo sapiens
Source: Harmonizome dataset NIBR DRUG-seq U2OS MoA Box Gene Expression Profiles
Set type: drug perturbation
Association: gene-drug perturbation associations by differential expression of gene following drug perturbation
Measurement: gene expression by RNA-seq

Increased expression (5):
- UQCR10 (ubiquinol-cytochrome c reductase, complex III subunit X)
- OAZ1 (ornithine decarboxylase antizyme 1)
- MYL2 (myosin light chain 2)
- WDR13 (WD repeat domain 13)
- MYL6 (myosin light chain 6)

Gene list: BD-98-TG79_1uM
Dose=1uM, Glipizide, K(ATP) Channel Blockers targeting KCNJ11, ABCC8, ABCC9 (Novartis, 3478)
Link: https://pubchem.ncbi.nlm.nih.gov/compound/3478
